Organism: Homo sapiens
Source: Enrichr library LINCS L1000 Chem Pert
Set type: genes differentially expressed after treatment with a drug or compound
Resource: https://clue.io/

Up-regulated or higher (46):
ATP6V0A1 BRD3OS CDC14A CDC14B CLEC1B COPS7B COPS8 COPZ1 CTSL CYP51A1 DCAF11 DKFZP434A062 DMWD DR1 DTNA DTX2 ENPP1 FBXO9 GABPB1 GGCX GRK6 HAVCR1 HUNK HUS1 IFNW1
JADE2 JUN KCTD7 LUM MARS1 MPZL1 NCAPD2 NR4A2 OR10J1 P2RY2 PGAM1 PRR14 PSMB5 PSORS1C2 PTMA PTPRJ RETREG2 RGS9 RPS6KB1 TANC2 TG

Down-regulated or lower (28):
ELK4 CEP135 BLNK ASGR2 BLOC1S1 GREM1 BGN ABCC3 DNASE1L1 B3GALT1 CTRB2 C2orf72 PODNL1 ETHE1 NOSIP BRCA2 ADAMTS2 ATN1 FOXG1 H4C4 PTPRK HESX1 HOXA11 IFNA2 AHNAK
FN1 APOC4 RAB11FIP2

Gene set: CPC014 PC3 6H-gr-231-10.0
